Organism: Homo sapiens
Source: Enrichr library LINCS L1000 Chem Pert
Set type: genes differentially expressed after treatment with a drug or compound
Resource: https://clue.io/

Up-regulated or higher (125):
AASS, ABCA5, ABCF2, ACD, ADH5, ADRA2A, ADRA2B, AK2, APBA1, AQP1, ARHGAP33, ARHGAP35, ARL6IP1, ARPC2, ARSD, ASAP2, ASRGL1, ATP2B1, ATP2B3, BAHCC1, BAP1, BATF, BCLAF1, C11orf71, C1QA,
C1QB, CACNG4, CACNG5, CAPN10, CAPZA2, CARMIL1, CBFA2T2, CCDC59, CCDC91, CCHCR1, CCL25, CCND2, CCR9, CD44, CDADC1, CDC27, CDH3, CDK10, CHD8, CMAS, COPZ2, CYLD, CYTH1, DCAF11, DDX28,
DDX31, DGCR11, DICER1, DKFZP434A062, DLGAP4, DNAI2, DSG2, DUSP5, ECEL1, EI24, EN1, EP400, EPPK1, EPS8L1, FAIM, FAM149B1, FBXL12, FGF5, FRMPD1, FZD3, GPR107, H2BC4, HEBP1, HEMK1, HINT1,
HLF, HLTF, HNF4G, HOMER2, HSP90B1, ICOS, IGFBP1, IGHMBP2, IL22RA1, JAKMIP2, JPT2, KBTBD2, LAP3, MAP2K2, MEIS3P1, MELK, MT1G, MTMR7, NAXD, NBR1, NCR3, NEU2, NOTCH1, NOX4, NPHP4,
NR0B2, NUP214, OXA1L, PHGDH, PIP4K2A, PNP, PPCDC, PPFIBP2, PRCP, PTMA, PTPN22, RAMP2, REEP5, RGS10, SH3BP5, SIRT3, SLC5A6, TAX1BP1, TM4SF1, UBE2C, UBQLN2, UGGT1, UTP14A, ZNF148, ZNF586

Down-regulated or lower (40):
- EGFR (epidermal growth factor receptor)
- SCP2 (sterol carrier protein 2)
- G3BP2 (G3BP stress granule assembly factor 2)
- AFM (afamin)
- BCAT2 (branched chain amino acid transaminase 2)
- CCL19 (C-C motif chemokine ligand 19)
- PAK6 (p21 (RAC1) activated kinase 6)
- ARF4 (ARF GTPase 4)
- NTRK2 (neurotrophic receptor tyrosine kinase 2)
- ACOT7 (acyl-CoA thioesterase 7)
- NGRN (neugrin, neurite outgrowth associated)
- CAPRIN2 (caprin family member 2)
- BRF1 (BRF1 general transcription factor IIIB subunit)
- KAZN (kazrin, periplakin interacting protein)
- LSM5 (LSM5 homolog, U6 small nuclear RNA and mRNA degradation associated)
- ALDH6A1 (aldehyde dehydrogenase 6 family member A1)
- GRB14 (growth factor receptor bound protein 14)
- EVA1B (eva-1 homolog B)
- BAD (BCL2 associated agonist of cell death)
- CAPNS1 (calpain small subunit 1)
- RUVBL1 (RuvB like AAA ATPase 1)
- GABRA6 (gamma-aminobutyric acid type A receptor subunit alpha6)
- ACO2 (aconitase 2)
- CD68 (CD68 molecule)
- GINS1 (GINS complex subunit 1)
- COPB2 (coat protein complex I subunit beta 2)
- CACNB1 (calcium voltage-gated channel auxiliary subunit beta 1)
- FH (fumarate hydratase)
- BABAM2 (BRISC and BRCA1 A complex member 2)
- DNAJB1 (DnaJ heat shock protein family (Hsp40) member B1)
- TSPAN4 (tetraspanin 4)
- ERBB2 (erb-b2 receptor tyrosine kinase 2)
- PFKL (phosphofructokinase, liver type)
- SNHG20 (small nucleolar RNA host gene 20)
- ADAMTS2 (ADAM metallopeptidase with thrombospondin type 1 motif 2)
- BCAT1 (branched chain amino acid transaminase 1)
- ATF6 (activating transcription factor 6)
- HRH3 (histamine receptor H3)
- F3 (coagulation factor III, tissue factor)
- CALM1 (calmodulin 1)

Set: CPC006 SW620 6H-salermide-120.0
